Sulfisoxazole_NCI-H1573
Homo sapiens, Harmonizome dataset Tahoe Therapeutics Tahoe 100M Perturbation Atlas

Sulfisoxazole perturbation in NCI-H1573 cell line (Tahoe Therapeutics)

Set type: drug perturbation
Association: gene-drug perturbation associations by differential expression of gene following drug perturbation
Measurement: gene expression by RNA-seq

Increased expression (100):
EGR1, PITPNC1, FTH1, GPRC5A, CEMIP, CES1, ERRFI1, CEACAM6, ELL2, CEACAM5, FAM13A, MT2A, SLTM, NFKB1, AKAP12, EPAS1, RBM39, RPS12, GBE1, NR4A3, RPL4, SMAD3, ARIH1, TNFAIP8, EFNA5,
NDRG1, STC1, YBX3, ZNF292, AREG, SLCO4A1, RPS6, ANKRD12, ZMYND8, SAMD4A, MYO1E, SRRM2, NR3C1, CXCL8, NFKBIA, BACE2, DOCK5, PDE4D, BCAR3, IMMP2L, RPS2, RAD51B, IGF2BP2, JUN, HSP90AA1,
MAP4K4, EZR, IRS2, SPAG9, IFI6, MCTP1, EIF2AK2, ABTB2, TANC2, JMJD1C, GRB10, PLOD2, SEMA3C, AKAP13, MACF1, ESYT2, ATP11A, ANGPTL4, HMGA2, SERPINE2, GOLGA4, PLAUR, MSN, BMP6, NAMPT,
NR4A2, MCL1, FRY, SPTBN1, SIK3, RPLP1, RPL37A, PFKFB3, AKAP9, TMEM45B, STAT3, KTN1, PPP1R15A, CRIM1, PER2, BAIAP2L1, SLC25A37, ITSN2, ITGB5, EYA2, DNAJC1, NFKBIZ, DOCK4, BCL9L, RAB7A

Decreased expression (100):
- GAPDH (glyceraldehyde-3-phosphate dehydrogenase)
- TXNRD1 (thioredoxin reductase 1)
- ASPH (aspartate beta-hydroxylase)
- EGFR (epidermal growth factor receptor)
- UBC (ubiquitin C)
- HSPA5 (heat shock protein family A (Hsp70) member 5)
- LDHA (lactate dehydrogenase A)
- PTPRM (protein tyrosine phosphatase receptor type M)
- ACTG1 (actin gamma 1)
- SLC7A11 (solute carrier family 7 member 11)
- CAV1 (caveolin 1)
- AHNAK (AHNAK nucleoprotein)
- HDLBP (high density lipoprotein binding protein)
- AKR1C1 (aldo-keto reductase family 1 member C1)
- PATJ (PATJ crumbs cell polarity complex component)
- BRWD1 (bromodomain and WD repeat domain containing 1)
- LRP1B (LDL receptor related protein 1B)
- CANX (calnexin)
- SCEL (sciellin)
- PTGS2 (prostaglandin-endoperoxide synthase 2)
- FTL (ferritin light chain)
- PDLIM5 (PDZ and LIM domain 5)
- NABP1 (nucleic acid binding protein 1)
- ZC3H11A (zinc finger CCCH-type containing 11A)
- CAMTA1 (calmodulin binding transcription activator 1)
- ANXA2 (annexin A2)
- INTS6 (integrator complex subunit 6)
- SPDYA (speedy/RINGO cell cycle regulator family member A)
- ARHGAP32 (Rho GTPase activating protein 32)
- LRP12 (LDL receptor related protein 12)
- TMTC2 (transmembrane O-mannosyltransferase targeting cadherins 2)
- MKI67 (marker of proliferation Ki-67)
- PDIA3 (protein disulfide isomerase family A member 3)
- KRT8 (keratin 8)
- ANKRD17 (ankyrin repeat domain 17)
- PPP6R3 (protein phosphatase 6 regulatory subunit 3)
- RAB1A (RAB1A, member RAS oncogene family)
- CNOT1 (CCR4-NOT transcription complex subunit 1)
- WASF2 (WASP family member 2)
- MYOF (myoferlin)
- KRT7 (keratin 7)
- BIRC6 (baculoviral IAP repeat containing 6)
- DNAJC3 (DnaJ heat shock protein family (Hsp40) member C3)
- CAPZA2 (capping actin protein of muscle Z-line subunit alpha 2)
- PHLDA1 (pleckstrin homology like domain family A member 1)
- HSP90B1 (heat shock protein 90 beta family member 1)
- PCBP2 (poly(rC) binding protein 2)
- RAB10 (RAB10, member RAS oncogene family)
- SEC31A (SEC31 homolog A, COPII component)
- TNS3 (tensin 3)
- RPS27A (ribosomal protein S27a)
- MCU (mitochondrial calcium uniporter)
- MGST1 (microsomal glutathione S-transferase 1)
- ASH1L (ASH1 like histone lysine methyltransferase)
- ANKHD1 (ankyrin repeat and KH domain containing 1)
- ECT2 (epithelial cell transforming 2)
- UGGT2 (UDP-glucose glycoprotein glucosyltransferase 2)
- RAB27B (RAB27B, member RAS oncogene family)
- MAML3 (mastermind like transcriptional coactivator 3)
- RICTOR (RPTOR independent companion of MTOR complex 2)
- TES (testin LIM domain protein)
- RIMS2 (regulating synaptic membrane exocytosis 2)
- ARL6IP1 (ARL6 interacting reticulophagy regulator 1)
- TPT1 (tumor protein, translationally-controlled 1)
- UGDH (UDP-glucose 6-dehydrogenase)
- GSK3B (glycogen synthase kinase 3 beta)
- GM2A (ganglioside GM2 activator)
- TKT (transketolase)
- FRYL (FRY like transcription coactivator)
- PGK1 (phosphoglycerate kinase 1)
- WDR45B (WD repeat domain 45B)
- PERP (p53 apoptosis effector related to PMP22)
- H1-0 (H1.0 linker histone)
- SEPTIN2 (septin 2)
- MARF1 (meiosis regulator and mRNA stability factor 1)
- PUM2 (pumilio RNA binding family member 2)
- HYOU1 (hypoxia up-regulated 1)
- ZFC3H1 (zinc finger C3H1-type containing)
- ANKRD10 (ankyrin repeat domain 10)
- RPS25 (ribosomal protein S25)
- GFPT1 (glutamine--fructose-6-phosphate transaminase 1)
- PPFIA1 (PPFI scaffold protein A1)
- CD55 (CD55 molecule (Cromer blood group))
- OSMR (oncostatin M receptor)
- AEBP2 (AE binding protein 2)
- TAOK1 (TAO kinase 1)
- DYNC1H1 (dynein cytoplasmic 1 heavy chain 1)
- KCMF1 (potassium channel modulatory factor 1)
- ARFGEF2 (ARF guanine nucleotide exchange factor 2)
- LRBA (LPS responsive beige-like anchor protein)
- NCOA2 (nuclear receptor coactivator 2)
- TMEM165 (transmembrane protein 165)
- COPB2 (coat protein complex I subunit beta 2)
- SCD (stearoyl-CoA desaturase)
- EIF4G2 (eukaryotic translation initiation factor 4 gamma 2)
- UBR5 (ubiquitin protein ligase E3 component n-recognin 5)
- CCND1 (cyclin D1)
- SEL1L (SEL1L adaptor subunit of SYVN1 ubiquitin ligase)
- CCNI (cyclin I)
- NDE1 (nudE neurodevelopment protein 1)
